Organism: Homo sapiens
Source: Enrichr library SysMyo Muscle Gene Sets
Set type: genes differentially expressed in disease samples or models against controls
Resource: http://sys-myo.rhcloud.com/

Down-regulated or lower (97):
- ABI3 (ABI family member 3)
- ABLIM3 (actin binding LIM protein family member 3)
- AC007228.11
- AMPH (amphiphysin)
- ASB12 (ankyrin repeat and SOCS box containing 12)
- ATP1B2 (ATPase Na+/K+ transporting subunit beta 2)
- ATP2C1 (ATPase secretory pathway Ca2+ transporting 1)
- B4GALNT1 (beta-1,4-N-acetyl-galactosaminyltransferase 1)
- C10orf71-AS1 (C10orf71 antisense RNA 1)
- C15orf61 (chromosome 15 open reading frame 61)
- C1orf122 (chromosome 1 open reading frame 122)
- C3orf62 (chromosome 3 open reading frame 62)
- C6orf136 (chromosome 6 open reading frame 136)
- CA4 (carbonic anhydrase 4)
- CARD10 (caspase recruitment domain family member 10)
- CCDC86-AS1 (CCDC86 antisense RNA 1)
- CD1C (CD1c molecule)
- CD200 (CD200 molecule)
- CHST1 (carbohydrate sulfotransferase 1)
- CIAO2A (cytosolic iron-sulfur assembly component 2A)
- CLEC11A (C-type lectin domain containing 11A)
- CMC2 (C-X9-C motif containing 2)
- COL5A3 (collagen type V alpha 3 chain)
- CTD-2006M22.2
- CTD-2284J15.1
- CTSL (cathepsin L)
- CYB5D2 (cytochrome b5 domain containing 2)
- CYP2J2 (cytochrome P450 family 2 subfamily J member 2)
- CYRIA (CYFIP related Rac1 interactor A)
- DAAM2 (dishevelled associated activator of morphogenesis 2)
- DCUN1D5 (defective in cullin neddylation 1 domain containing 5)
- DISP1 (dispatched RND transporter family member 1)
- DLEU1 (deleted in lymphocytic leukemia 1)
- DMRT2 (doublesex and mab-3 related transcription factor 2)
- DNAJC18 (DnaJ heat shock protein family (Hsp40) member C18)
- DUSP13B (dual specificity phosphatase 13B)
- DYNLT1 (dynein light chain Tctex-type 1)
- FAM171A1 (family with sequence similarity 171 member A1)
- FGL2 (fibrinogen like 2)
- FOXS1 (forkhead box S1)
- GADD45B (growth arrest and DNA damage inducible beta)
- GALNS (galactosamine (N-acetyl)-6-sulfatase)
- GLRX2 (glutaredoxin 2)
- GNA14 (G protein subunit alpha 14)
- ICAM3 (intercellular adhesion molecule 3)
- ITGAE (integrin subunit alpha E)
- KIF9 (kinesin family member 9)
- LIMK1 (LIM domain kinase 1)
- MGST2 (microsomal glutathione S-transferase 2)
- MMP15 (matrix metallopeptidase 15)
- MOCS1 (molybdenum cofactor synthesis 1)
- MTCL1 (microtubule crosslinking factor 1)
- MX2 (MX dynamin like GTPase 2)
- NCBP2AS2 (NCBP2 antisense 2 (head to head))
- NCK1-DT (NCK1 divergent transcript)
- NDRG4 (NDRG family member 4)
- NOP16 (NOP16 nucleolar protein)
- NPY6RP (neuropeptide Y receptor Y6, pseudogene)
- NRIP3 (nuclear receptor interacting protein 3)
- OPN3 (opsin 3)
- ORAI1 (ORAI calcium release-activated calcium modulator 1)
- OXNAD1 (oxidoreductase NAD binding domain containing 1)
- PANX1 (pannexin 1)
- PLAGL1 (PLAG1 like zinc finger 1)
- PPP1R16B (protein phosphatase 1 regulatory subunit 16B)
- PRADC1 (protease associated domain containing 1)
- PRELID1 (PRELI domain containing 1)
- PTRHD1 (peptidyl-tRNA hydrolase domain containing 1)
- PTS (6-pyruvoyltetrahydropterin synthase)
- QARS
- RHCE (Rh blood group CcEe antigens)
- RHOD (ras homolog family member D)
- RNF135 (ring finger protein 135)
- RP11-111M22.3
- RXRG (retinoid X receptor gamma)
- SCN4B (sodium voltage-gated channel beta subunit 4)
- SCUBE2 (signal peptide, CUB domain and EGF like domain containing 2)
- SDHAF1 (succinate dehydrogenase complex assembly factor 1)
- SFXN4 (sideroflexin 4)
- SH3RF3-AS1 (SH3RF3 antisense RNA 1)
- SLC22A4 (solute carrier family 22 member 4)
- SLC38A1 (solute carrier family 38 member 1)
- SLC45A1 (solute carrier family 45 member 1)
- SMIM12 (small integral membrane protein 12)
- ST6GALNAC2 (ST6 N-acetylgalactosaminide alpha-2,6-sialyltransferase 2)
- STAMBPL1 (STAM binding protein like 1)
- STK25 (serine/threonine kinase 25)
- TANGO2 (transport and golgi organization 2 homolog)
- THEM6 (thioesterase superfamily member 6)
- TIMM23 (translocase of inner mitochondrial membrane 23)
- TPPP2 (tubulin polymerization promoting protein family member 2)
- TPST1 (tyrosylprotein sulfotransferase 1)
- TSPAN5 (tetraspanin 5)
- WDR12 (WD repeat domain 12)
- XIRP1 (xin actin binding repeat containing 1)
- ZNF677 (zinc finger protein 677)
- ZSCAN22 (zinc finger and SCAN domain containing 22)

Set: MGS526 Human male vast lat after 12wk exercise old age84y v young age21y GSE28422
Study: GSE28422
